Gene list: Dapagliflozin ((2S)-1,2-propanediol, hydrate)_NCI-H2030
Species: Homo sapiens
Database: Harmonizome dataset Tahoe Therapeutics Tahoe 100M Perturbation Atlas
Description: Dapagliflozin ((2S)-1,2-propanediol, hydrate) perturbation in NCI-H2030 cell line (Tahoe Therapeutics)
Set type: drug perturbation
Association: gene-drug perturbation associations by differential expression of gene following drug perturbation
Measurement: gene expression by RNA-seq

Increased expression (100):
TXNRD1 ITGB1 CYP1B1 HSP90B1 AKAP12 FGB SPTBN1 NCEH1 APP TPM3 NQO1 DYNC1H1 TOP2A UBASH3B LPP PCBP2 FTH1 LANCL1 CTNNA1 BIRC3 PDIA6 NAMPT PM20D1 MYH9 GRAMD1B
HSPA8 NTN4 HSPA5 NFE2L2 RTN4 MYOF CALM2 TBC1D8 FAM107B EEF1A1 RAD21 NPM1 ASPH CALU ERRFI1 HYOU1 SNRNP200 TIPARP TMEM123 DLGAP5 RPS4Y1 TFPI2 TM4SF1 MIS18BP1 PPP3CA
TNPO1 RFFL FGG PFKP KIF5B SLC7A11 YME1L1 RPS18 WWOX TPD52 ADAR ANXA5 RPL3 STAT1 GPAT3 SCD CLTC DGKD EDIL3 NDUFV2 SMAD3 CXCL8 RFWD3 CFLAR MKI67
PDIA4 TFPI ETS1 AGFG1 YWHAZ ECT2 AHNAK CALR ANLN UBC LAPTM4A PTGES3 KDM3A ARL6IP1 TPX2 YWHAQ PRKDC ADGRG6 SOD2 SEMA3C ARHGAP29 XPO1 NPLOC4 CPNE8 PSMD2

Decreased expression (100):
- MT2A (metallothionein 2A)
- TMSB10 (thymosin beta 10)
- PDE4D (phosphodiesterase 4D)
- HSP90AA1 (heat shock protein 90 alpha family class A member 1)
- THSD4 (thrombospondin type 1 domain containing 4)
- ERO1A (endoplasmic reticulum oxidoreductase 1 alpha)
- PITPNC1 (phosphatidylinositol transfer protein cytoplasmic 1)
- ACTG1 (actin gamma 1)
- DOCK4 (dedicator of cytokinesis 4)
- FTL (ferritin light chain)
- CMIP (c-Maf inducing protein)
- RPL36 (ribosomal protein L36)
- RPS19 (ribosomal protein S19)
- IGFBP3 (insulin like growth factor binding protein 3)
- SAMD4A (sterile alpha motif domain containing 4A)
- RPS12 (ribosomal protein S12)
- FMNL2 (formin like 2)
- PARD3 (par-3 family cell polarity regulator)
- SMOC1 (SPARC related modular calcium binding 1)
- RPLP1 (ribosomal protein lateral stalk subunit P1)
- RPL37A (ribosomal protein L37a)
- VIM (vimentin)
- DOCK5 (dedicator of cytokinesis 5)
- ARIH1 (ariadne RBR E3 ubiquitin protein ligase 1)
- MAML3 (mastermind like transcriptional coactivator 3)
- GBE1 (1,4-alpha-glucan branching enzyme 1)
- DST (dystonin)
- RBM25 (RNA binding motif protein 25)
- FLNB (filamin B)
- HERC4 (HECT and RLD domain containing E3 ubiquitin protein ligase 4)
- SRGAP1 (SLIT-ROBO Rho GTPase activating protein 1)
- IGF2 (insulin like growth factor 2)
- KCNMA1 (potassium calcium-activated channel subfamily M alpha 1)
- RPS8 (ribosomal protein S8)
- USP34 (ubiquitin specific peptidase 34)
- MKLN1 (muskelin 1)
- NEBL (nebulette)
- ARHGAP26 (Rho GTPase activating protein 26)
- RPS17 (ribosomal protein S17)
- BHLHE40 (basic helix-loop-helix family member e40)
- PYGL (glycogen phosphorylase L)
- ZSWIM6 (zinc finger SWIM-type containing 6)
- RPL35A (ribosomal protein L35a)
- NFAT5 (nuclear factor of activated T cells 5)
- ARHGEF28 (Rho guanine nucleotide exchange factor 28)
- CITED2 (Cbp/p300 interacting transactivator with ED-rich tail 2)
- ABL2 (ABL proto-oncogene 2, non-receptor tyrosine kinase)
- PTMA (prothymosin alpha)
- KTN1 (kinectin 1)
- MTHFD1L (methylenetetrahydrofolate dehydrogenase (NADP+ dependent) 1 like)
- PFN1 (profilin 1)
- SHANK2 (SH3 and multiple ankyrin repeat domains 2)
- RPS27 (ribosomal protein S27)
- PHLDB2 (pleckstrin homology like domain family B member 2)
- EGFR (epidermal growth factor receptor)
- GPRC5A (G protein-coupled receptor class C group 5 member A)
- RAB7A (RAB7A, member RAS oncogene family)
- ASAP1 (ArfGAP with SH3 domain, ankyrin repeat and PH domain 1)
- VPS13B (vacuolar protein sorting 13 homolog B)
- RPL5 (ribosomal protein L5)
- RPL37 (ribosomal protein L37)
- DENND4A (DENN domain containing 4A)
- TPM1 (tropomyosin 1)
- ASH1L (ASH1 like histone lysine methyltransferase)
- ELL2 (elongation factor for RNA polymerase II 2)
- RPL23 (ribosomal protein L23)
- RICTOR (RPTOR independent companion of MTOR complex 2)
- MED13 (mediator complex subunit 13)
- RPL9 (ribosomal protein L9)
- KMT2E (lysine methyltransferase 2E (inactive))
- MAP4K5 (mitogen-activated protein kinase kinase kinase kinase 5)
- RPL31 (ribosomal protein L31)
- RPS6 (ribosomal protein S6)
- KYNU (kynureninase)
- RPL26 (ribosomal protein L26)
- EIF5B (eukaryotic translation initiation factor 5B)
- PMEPA1 (prostate transmembrane protein, androgen induced 1)
- SNX14 (sorting nexin 14)
- NDRG1 (N-myc downstream regulated 1)
- TNRC6B (trinucleotide repeat containing adaptor 6B)
- EXOC6B (exocyst complex component 6B)
- MARK3 (microtubule affinity regulating kinase 3)
- NHS (NHS actin remodeling regulator)
- SLC35F3 (solute carrier family 35 member F3)
- ZBTB20 (zinc finger and BTB domain containing 20)
- MARCHF4 (membrane associated ring-CH-type finger 4)
- NLK (nemo like kinase)
- INTS6 (integrator complex subunit 6)
- ATP1B3 (ATPase Na+/K+ transporting subunit beta 3)
- PTPRG (protein tyrosine phosphatase receptor type G)
- EIF1 (eukaryotic translation initiation factor 1)
- ZNF207 (zinc finger protein 207)
- AGAP1 (ArfGAP with GTPase domain, ankyrin repeat and PH domain 1)
- NOP58 (NOP58 ribonucleoprotein)
- WDR43 (WD repeat domain 43)
- SBF2 (SET binding factor 2)
- GAPDH (glyceraldehyde-3-phosphate dehydrogenase)
- SPDYA (speedy/RINGO cell cycle regulator family member A)
- MON2 (MON2 regulator of endosome-to-Golgi trafficking)
- PACS1 (phosphofurin acidic cluster sorting protein 1)
